# CPC006 HEPG2 6H-BRD-K17140735-11.1

Organism: Homo sapiens
Source: Enrichr library LINCS L1000 Chem Pert
Set type: genes differentially expressed after treatment with a drug or compound
Resource: https://clue.io/

Up-regulated or higher (75):
- ANGEL2 (angel homolog 2)
- SFRP1 (secreted frizzled related protein 1)
- DKK3 (dickkopf Wnt signaling pathway inhibitor 3)
- TBC1D1 (TBC1 domain family member 1)
- TG (thyroglobulin)
- DTNA (dystrobrevin alpha)
- DNASE1L2 (deoxyribonuclease 1 like 2)
- ATP11A (ATPase phospholipid transporting 11A)
- NTRK2 (neurotrophic receptor tyrosine kinase 2)
- LAP3 (leucine aminopeptidase 3)
- CHD3 (chromodomain helicase DNA binding protein 3)
- CCL25 (C-C motif chemokine ligand 25)
- MLEC (malectin)
- ADCYAP1 (adenylate cyclase activating polypeptide 1)
- ARIH1 (ariadne RBR E3 ubiquitin protein ligase 1)
- ELK4 (ETS transcription factor ELK4)
- KCND3 (potassium voltage-gated channel subfamily D member 3)
- MELK (maternal embryonic leucine zipper kinase)
- HSPH1 (heat shock protein family H (Hsp110) member 1)
- PPP2R5C (protein phosphatase 2 regulatory subunit B'gamma)
- CMAS (cytidine monophosphate N-acetylneuraminic acid synthetase)
- HNF4G (hepatocyte nuclear factor 4 gamma)
- DSP (desmoplakin)
- CACNG4 (calcium voltage-gated channel auxiliary subunit gamma 4)
- ASPN (asporin)
- ARAP2 (ArfGAP with RhoGAP domain, ankyrin repeat and PH domain 2)
- HAX1 (HCLS1 associated protein X-1)
- UTP14A (UTP14A small subunit processome component)
- MPZL1 (myelin protein zero like 1)
- PLCE1 (phospholipase C epsilon 1)
- CCHCR1 (coiled-coil alpha-helical rod protein 1)
- C11orf71 (chromosome 11 open reading frame 71)
- BLTP1 (bridge-like lipid transfer protein family member 1)
- CCDC59 (coiled-coil domain containing 59)
- C1orf35 (chromosome 1 open reading frame 35)
- CBFA2T2 (CBFA2/RUNX1 partner transcriptional co-repressor 2)
- LIMCH1 (LIM and calponin homology domains 1)
- CDC40 (cell division cycle 40)
- GLO1 (glyoxalase I)
- FBXL12 (F-box and leucine rich repeat protein 12)
- AKAP13 (A-kinase anchoring protein 13)
- DNAI2 (dynein axonemal intermediate chain 2)
- ASB4 (ankyrin repeat and SOCS box containing 4)
- NPHP4 (nephrocystin 4)
- DICER1 (dicer 1, ribonuclease III)
- KIRREL1 (kirre like nephrin family adhesion molecule 1)
- HAVCR1 (hepatitis A virus cellular receptor 1)
- JPT2 (Jupiter microtubule associated homolog 2)
- UGCG (UDP-glucose ceramide glucosyltransferase)
- ACOX1 (acyl-CoA oxidase 1)
- CPD (carboxypeptidase D)
- CPN2 (carboxypeptidase N subunit 2)
- AURKA (aurora kinase A)
- HOMER2 (homer scaffold protein 2)
- MPP3 (MAGUK p55 scaffold protein 3)
- GABRB3 (gamma-aminobutyric acid type A receptor subunit beta3)
- AQP1 (aquaporin 1 (Colton blood group))
- CCR9 (C-C motif chemokine receptor 9)
- DNMT1 (DNA methyltransferase 1)
- CACNG5 (calcium voltage-gated channel auxiliary subunit gamma 5)
- IGHM (immunoglobulin heavy constant mu)
- ARHGEF3 (Rho guanine nucleotide exchange factor 3)
- HADH (hydroxyacyl-CoA dehydrogenase)
- LOC145678
- DPM2 (dolichyl-phosphate mannosyltransferase subunit 2, regulatory)
- BCLAF1 (BCL2 associated transcription factor 1)
- ARL6IP1 (ARL6 interacting reticulophagy regulator 1)
- AKR1B1 (aldo-keto reductase family 1 member B)
- ATP2B1 (ATPase plasma membrane Ca2+ transporting 1)
- PRCP (prolylcarboxypeptidase)
- TAPBPL (TAP binding protein like)
- CFH (complement factor H)
- TCF7L2 (transcription factor 7 like 2)
- ATP2B3 (ATPase plasma membrane Ca2+ transporting 3)
- REEP5 (receptor accessory protein 5)

Down-regulated or lower (38):
ADGRB1, AKR7A3, ALDOA, APEH, APLNR, ATXN7L1, AZGP1, BAHD1, BCAT1, BCAT2, BEND5, BRAP, C6orf62, CACNA1I, CACYBP, CAPNS1, CD55, CPNE6, CRB1, CSGALNACT2, DAXX, DDX27, DEGS1, DNAH3, DNAJC4,
DRD1, DUSP3, ELK1, GP2, GRID2, HNRNPL, NFX1, NPHS2, NTRK2, RAB27A, STAT5B, STX1A, SUGCT
